Perturbed factor: TP63 (DataSet_01_199)
Species: Homo sapiens
Database: KnockTF
Method: differential expression after knockdown or knockout of a transcription factor or cofactor; direction is not given

Most changed genes, in the source's order (500):
SYCP2, NUP153, UCHL5, ZNF705G, RRBP1, PAK3, NFIB, DNAH11, SCARB1, PKIA, OFD1, ANKRD30A, NTNG2, TRPC7, AGBL3, CRISPLD1, PLSCR1, C9orf50, FGF10, DEFB132, GPLD1, RPL36A, KCNJ6, GBA3, LMO3,
PYHIN1, H2BC1, SFTA3, SLC25A45, H1-9P, COL11A1, SIAH1, A1BG, ZNF488, IBSP, TECRL, ENTPD6, SEC24A, MEF2D, ITSN1, EIF2AK3, B2M, UGT8, PATL2, PLSCR2, PLD5, RPA1, XRCC5, ZFP42, XPO7,
PDE4D, IYD, PYROXD1, PLCL1, GJB2, PDK4, DGKG, IQGAP2, RSPH4A, SIRPG, PPP1R1A, SLC6A13, LOC643733, ADAM30, PARP8, PCM1, NDUFB4, ASRGL1, OTUD7A, RANBP10, NXPH1, CLTC, IGSF6, LRRN1, KANK4,
GRIN2B, SLC12A4, ZNF175, TLR4, HMCN1, TUFM, DRC11, AICDA, PDZD2, NLRP2, PPP2R3C, UQCRB, QRICH2, REC8, IGDCC4, ANKHD1, P4HA1, COL1A2, TXLNB, HEPACAM2, MCF2L, CADM2, VPS8, SLC26A9, ACOXL,
PCDH10, STYXL2, SPEM2, SYT4, TDO2, NOL4, PLXNA2, ZNF324B, SSC5D, CEACAM19, C1QTNF2, IFNK, PTGER1, USP44, NLRC3, CTTNBP2, CHST13, CASP9, SP140L, C16orf78, EGFLAM, CBLB, NOVA2, ZNF296, ZNF350,
INSC, ITPR1, GLRB, GALT, BEND6, CALCRL, DLGAP1, HTATIP2, TBX22, CFTR, NECAB1, SLC46A1, KCNJ5, FYB2, CCDC78, MMP11, SLC2A5, MED12L, FSIP2, FST, ABCA5, SLITRK1, PLEKHA6, PDLIM2, TMEM217,
JUND, TGFB2, RASA3, CYB561D2, GIMAP6, NEBL, GMIP, RFX4, CAPZA3, PCSK6, HEBP2, ARAP3, GJB6, CNFN, ENPP6, A1BG-AS1, GCC2, PTPRK, IL22, TCF4, ARHGEF11, FAM78B, MMP8, ZNF334, CFC1B,
PABPC4L, FFAR1, FADS2, PPP4R4, VWC2, CD59, SHISA6, RAB40B, HEXD, FBLN7, INMT, ITGA9, H2BC4, SMTNL1, ODAD4, TOP1MT, TEX15, GPR26, ANO5, FLJ16779, COG2, TPK1, EYS, SLC3A1, CASC2,
INTS9, ACOT6, CD244, JAK1, FAM184B, APOB, NPC1L1, HGD, TEF, FSCB, HSD17B1, KRT222, MRPS31, PPM1D, HIVEP2, CNTN4, GRIA2, MICALL2, GPR22, SHANK3, BCO2, F5, EPHA5, DNAJA4, PI15,
CNTN2, ZFP1, ACSM1, B4GALNT4, POLR3K, IGFN1, PLB1, ARX, TIFAB, KCNJ16, MYT1L, IP6K3, FZD1, MAPK10, RHOC, TXNL1, YJEFN3, VAT1L, HSPA9, TRIM63, ATP2C2, SLC35F1, VCPIP1, ASB2, SLC46A2,
DACH1, APBB1IP, CR2, CLEC2D, TNS4, CCKBR, TMEM170B, TANK, WFDC5, TMIGD2, DBIL5P, FXN, CCDC62, RPS6KA4, OAS3, KRT71, SPON1, CDH11, PLCG2, EGLN2, LOXL2, SLC67A2, HOTAIR, CSTPP1, ROBO4,
TRIM2, ZNF524, LARP4B, KLF8, TSSK4, LGR6, TES, GNRH1, SLC24A2, NOP53, ANKRD33, CYP2R1, DST, SBSN, SOS2, ADAMTS13, ARHGEF2, GATA5, ARSI, ZNF141, ATAT1, ARAF, ABCC6P1, FBXO9, MAP1B,
CIMAP1D, EXOC3-AS1, SPACA3, PXDNL, KCNRG, TMEM88, PLPP4, FA2H, SLC16A11, SBK1, PRKD2, MCTP1, SLIT2, CLXN, PRORSD1P, SETBP1, PRR5L, COQ8A, ACSL6, EPHB1, MOGAT3, GTF2H1, STXBP6, NOTCH1, GNG7,
SNX8, RBFOX1, NUP210L, FBXO24, TMEM220, GRIP1, NYX, DCST2, COX8C, COBLL1, HAS3, GABRB2, FGFBP2, C6orf118, NKX6-2, MOV10L1, GPR146, ZNF682, PPM1J, DENND2D, ZNF614, PHLDA2, SPOCD1, NQO2, ZNF536,
SLAMF1, NR1H4, BATF2, PACSIN2, TTC23, GOLT1A, MTPN, SLC35D3, RNF32-DT, GNB5, ZNF837, CNTN5, SUN1, SCAF1, TTC29, ALPK3, RHBDF1, APH1A, FUBP3, CCDC8, DCLK3, SLC6A2, SYCE1, LRRC56, TRDN,
TRAF3IP3, ACSS3, PLEKHN1, A1CF, NRXN3, KLHL17, TCL6, SPRY1, PITPNC1, MOGAT2, CHST2, PGM5, ESS2, TFCP2L1, TPBG, PBOV1, RNF32, PARVA, AR, SLC14A1, C21orf58, KLB, SCUBE1, PTPRG, APOL6,
DPP6, PRDM16, SYNE1, CHST15, ARHGAP1, SEC14L1, KLHL1, SYCP3, BMP6, SNX29, ACSL5, IL17C, GRM2, SYTL5, ATP6AP1L, PHKA1, TRARG1, ZGLP1, JCAD, ZNF597, ALDH1L2, MUCL3, MTMR7, C7, SFSWAP,
DNAI4, ANKS1B, DMRT3, SNX2, IL21R, BTF3, FDXACB1, TBCD, KNG1, MYRF-AS1, RAB1A, PKD1L2, RNF157, PRKG1, ZNF701, ZNF696, ZKSCAN2, ABCA9, AHDC1, NT5DC3, CCDC158, KRTDAP, KCNE3, COPS8, SUSD2,
GIMAP7, CHRM1, ARSB, HAL, MAT2B, LMOD3, B4GALNT3, KRT27, TBXAS1, ODAD3, RHOBTB3, VGLL2, ADGRL3, ITGA1, PKDCC, SYNPR, COQ9, ZFAND6, DLGAP3, TSPAN10, LRP3, BCL2L10, IZUMO2, HFM1, NAPSB,
RAD52, ATAD2B, PRKCE, MIOX, SHE, PID1, ANKRD34A, ZNF18, LGI4, PMP2, TSC22D2, TAF4B, DIRAS2, LOC148696, CES3, SPAG16, KCNMA1, WNT7B, GTSF1L, SCARF2, S1PR5, GUSB, MRGPRF, TOB2, PPIL2
